# dexamethasone DB01234 mouse GSE5463 sample 2709

Organism: Mus musculus
Source: Enrichr library Drug Perturbations from GEO
Set type: genes differentially expressed after treatment with a drug or compound
Resource: http://www.ncbi.nlm.nih.gov/geo/

Up-regulated or higher (162):
Desi1, Atp5mk, Pmm1, Tap2, Rnaset2a, Cyb5a, H2ac6, Atp1b3, Rag1, Tra2b, Rpl10a, Smc4, Mxd4, Zfp36l2, Morf4l1, Setd4, Sephs2, Gm6570, Haus3, Hspa5, Psma6, Pnrc2, Rps11, Hsp90aa1, Eif3m,
Rpl5, Hsp90ab1, Rplp0, Ifi211, Rpl3, Septin7, Eipr1, Jak1, Stmn1, Arhgdib, Zfp53, D17H6S56E-5, Akap12, Cd2, Pnpla2, Rps27a, Uvrag, Xrcc6, Cytip, Ssrp1, Ly6e, Elovl5, Psma3, Rpl34, Rps28,
LOC381765, Rack1, Psmc6, Ptgr1, GM20341, Snu13, Mbtps1, Rps15a, Il7r, Tuba1b, Trappc12, Tnfaip8, Stk10, Anapc16, Trim25, Ndrg3, LOC674800, Emb, Cmc2, Sptssa, Nucleolin, Rpl7, Tmsb10, Calm2, Hspa8,
Rps7, Nfatc3, Ptma, Tpt1, Rps23, Rpl41, Herpud1, Mfhas1, Nrip1, Dek, Rpl13, Rpa3, Anp32b, Rps16-ps2, Zfp1, Las1l, Rps18-ps6, Txnip, Tcof1, Sh3bgrl, Eef1a1, Wdfy2, Serinc3, Add1, Osbpl11,
Nav2, Cks2, Ifi203, Bpgm, Tnfaip3, Rpl21, Rpl23a, Trpc4ap, Pdcd4, Chchd3, Rps6, Lmo4, Rpl37, Rps10, Rpl27a-ps4, Rpl8, Nsa2, Dusp2, Rpl27a, Rps2, Spata13, Mtmr9, Gnai3, Usp18, Cog6,
Epc1, Fkbp5, Snx3, Rps24, Hmgn1, Rps3a1, Ppia, Apbb1ip, Itk, Rsrp1, Ptpn22, Ubr7, Snhg1, Mtv43, Rpl28, Gm15772, Cox7b, Ddit4, Satb1, Ppp1r21, Taf1c, Dhrs3, Ighm, Rpl19, Epb41,
B4galt1, Slfn2, Bcl2l11, Prim2, Snrpe, Ubb, Rplp1, Npm1, Trgv2, Clk1, Tubb5, Acp5

Down-regulated or lower (438):
Npepps, Pld3, Il4ra, Ppp2r1a, Eif4a2, Susd6, Ssbp2, Hibadh, Tgfb1, Eif3d, Wipf1, Lsm14b, Gstp1, Marcks, Bsg, Rps19, Tagln2, Rmnd5a, Dpm3, Ergic3, Tubb3, Kdm3b, Brd4, Cldn4, Tmem234,
Commd4, Fdft1, Eif1, Mdh2, Mark2, Gapdh, Cxxc5, Ccnf, Cd74, Nsg2, Cbx4, Hnrnpab, Fcho1, Cdc42se2, Gabarap, Cfl1, Gnb2, Jpt1, Spdl1, Lrch4, Lgals1, Arhgdia, Trim27, Pim1, Trim28,
Grk6, Wbp2, Numa1, Socs1, Cd27, Ptprcap, Ctdsp2, Chd1, Csrp1, Ccnd3, Adcy6, Rad21, Ctsl, Prc1, Lsm14a, Nherf1, Paip2, Fth1, Clic4, Klf3, Phlda1, Tle5, Coa3, Gm9292, Fkbp2,
Btg2, B3gnt2, Cd99, Pptc7, Dctn1, Dynlrb1, Cmtm7, Arhgap45, Stx6, Plk1, Uqcrq, Rnf10, Cdkn2d, Bri3, Gm3724, Lcp2, Srsf9, Hdac7, Rnf26, Cd3e, Lsm3, Idh2, H2az1, Psmd8, Atp2a3,
H2-D1, Emp1, Hint1, Rab5c, Mknk2, Cox17, Cd8b1, Galnt2, Atp6v0e, Cdc42se1, Atf4, Slc66a3, Ntn1, Cct7, Pkm, Tuba1a, Clk3, Slc35b1, Rasa3, Shisa5, Kmt2a, Lsm7, Egln2, Rnf167, Dscaml1,
Gpsm3, Tkt, Srsf11, Nup88, Rnf38, Arpc2, Sqle, Cs, Psmd13, Trbv1, Crip1, Msn, Bcl2l1, Sin3b, Cpt1a, Stat5a, Akr1a1, Cltc, Cd8a, Arhgap1, Kcnh2, H2-T22, BC094435, Lonp2, Arid1a,
Fam107b, Nup62, Rtn3, Ppm1g, Lck, Rnf145, Tsc22d4, Prkar1a, Sun2, Polr2a, Psph, Pimreg, Lsm8, Smoc1, Ube2s, Erh, Myl12b, Retreg2, Cyba, Tdrp, Ramp1, Tcf7, Sppl3, Erdr1x, Srsf5,
Scd2, Sft2d1, Cd24a, Rgcc, Dhrsx, Ccr9, Ifi27, Irag2, Pdlim1, Ndufb3, Rere, Ccnb1, Napa, Prdx5, Smarca4, Hgs, Rnasek, Acot7, Cyfip2, Gdi1, Nop10, Rpl36, H2ax, Ndufs2, Sp1,
H3f3b, Septin9, Ltb, Ssna1, Selplg, Fyn, Cdca7, Gnai2, Cic, Vps72, Sec61b, Fam120a, Brox, Plxnd1, Psmb8, Slc12a7, Hnrnpd, Rgs14, Id3, Mir142hg, H6pd, Axin1, Il16, Ndufs6, Rps26,
Ldha, Anp32e, Mns1, Selenoh, Srsf2, Nek2, Cd3g, Lemd2, Jund, Epn1, Uhrf1, Gtf2h4, H2-Q2, Rabac1, Rac2, P2rx1, Pttg1, Btg1, Dynll1, Myh9, Wbp1l, Tnpo2, Ube2h, Ybx1, Smap2,
Pgls, Sumo3, Atp5f1e, Pcbp1, Atp6v0d1, Cdkn2c, Cd164, Slc4a2, Ldb1, Srrt, Chtf8, Hnrnph1, Cyth2, Rpl18, Eif2b4, Lef1, Flii, Dcaf12, Pdhb, Slc20a1, Cdc37, Dntt, Igkv6-23, Txnl4a, Ftl1-ps2,
Sf3a2, Inpp5k, Atp5f1c, Grk2, Psmb6, Pdha1, Klf6, Lta4h, Cnot2, Trir, Tmc6, Lrwd1, Ube2r2, Marcksl1, Srebf1, Bzw2, Zfp740, Psma2, Eif6, Cd52, Fkbp8, H2-Q7, Psmb3, Hmgcs1, H2-Q1,
Dnaaf10, Azin1, Txn1, Hk1, Aco2, Nde1, Atp6v0c, Arhgef1, Ubl5, Nutf2, Ywhag, Ptov1, Wbp1, Hdac1, Traf4, Micos10, Cerk, Trav9d-3, Cdca8, Nomo1, Aamp, Cdk4, Ugcg, Kif2c, Coro1a,
Akirin2, Snrnp25, Nhp2, Prmt2ip, Icam2, Cpne1, Nudt3, S100a10, Nisch, Anxa2, MARC2, Arih1, Map4k1, Ubqln1, Mlf2, Cd3d, Rgl2, Bub3, Gltp, Tubb2a, Rdh11, Atp5c1-ps, Smdt1, Mxd3, Cox6a1,
Banf1, Fdps, Ptp4a3, Ptms, Ywhaz, Ndufv1, Ppp2r5c, Mapk6, Hpcal1, Chd4, Gfi1, Cox5b, Sema4d, Ets2, Ndufc1, Sox4, Tomm7, Clptm1l, Cd1d2, Lsp1, Lipa, Snrpc, Lbr, Plekhb2, Ppp1r14b,
Ezh2, Fkbp1a, Abcd1, Arpc3, Cdk1, H2-K2, Slc35d1, Eif3g, Hacl2, Ywhah, Atp6v0b, Mrpl52, Ccng2, Sidt2, Hspd1, Ephb6, Txnrd1, Rrm2, Gsk3a, Ldlr, Tspo, Saraf, Ddx39b, Ran, Plp2,
H2-T11-ps, Ypel3, Clptm1, Tiprl, Emp3, Rpia, Adgrl1, Rnf5, Elob, Ndufb8, Sec61a1, Llgl1, Ewsr1, Gtse1, Cdc20, Dgka, Zap70, Lgals9, LOC67527, Tprg1l, Snrpd2, Rbm38, Mef2d, Csnk1e, Hdgf,
Bcat2, Psmd5, Gm7367, Ech1, Mbnl1, Eif4a3, Atp5po, Rps27rt, Hmgb1, Ezr, Ndufb11, Uqcrc1, Arf4

Study: GSE5463
